Gene set: CPC010 PC3 6H-BRD-A68065211-10.0
Species: Homo sapiens
Database: Enrichr library LINCS L1000 Chem Pert
Set type: genes differentially expressed after treatment with a drug or compound
Resource: https://clue.io/

Up-regulated or higher (63):
GAS2 CRBN UBE2C NQO2 RGS5 XPNPEP2 AZGP1P1 HADHA TAF4 TMEM258 PPP2R5A DICER1 APOE CCDC25 ARMC1 EDA2R HLF IL17RC AKAP8L HEBP1 HNF4G ERLIN1 IGHM RPL18 ITGB4
BLTP1 PHKB SMC1A OPRM1 RFX1 AFF1 PKLR RFPL2 ATP1A1 PPP1R14B PLXDC1 CDHR1 ALDOB PHGDH NOX4 PMVK HNRNPM PTK2B HLTF PLXNA1 CASKIN2 CLN3 BSPRY CD40 HSPH1
ZNF512B ZNF586 HSP90B1 HDC CLDN7 ADH5 ERG AKAP9 TGFB2 G6PC2 CAPZA2 CD93 CCKAR

Down-regulated or lower (42):
BBS10 GFAP RAB21 HBB CA4 BHLHE40 ATP2B3 GRK3 PTPRF DLEC1 CCNC ALDH7A1 ARHGDIB OPLAH ABCB6 CD47 CLEC7A ADAR ASB1 MFSD1 ASMT HCN2 CHML ATP5MJ AOAH
HDAC6 ITCH METRN DNAJB1 C2CD2 ALPL MAPKAPK2 BAD ARHGAP33 ANK2 CD320 BCAT1 OXCT1 LSR C2 EIF5A HROB
